Gene activation affects response to chemical in K-562, rigosertib 300.0 nM
Homo sapiens, BioGRID ORCS

activation of hit genes results in decreased sensitivity to rigosertib (positive rho score) or increased sensitivity to rigosertib (negative rho score)

Cells: K-562 (Chronic Myeloid Leukemia Cell Line)
Setup: Drug Exposure, 13 Days, rigosertib 300.0 nM
Phenotype: response to chemicals
Library: CRISPRa Targeted Library (Weissman, 2017) (CRISPRa, activation, sunCas9)
Format: Pool, positive and negative selection
Genes scored: 514
Analysis: Log2 Fold Change (L2FC)
Hit criterion: Score.1 (Rho (Log2e Treated vs. Untreated)) > 0.15 OR Score.1 (Rho (Log2e Treated vs. Untreated)) < -0.15
Study: Jost M (2017), PMID 28985505

Hits (144):
- SLC4A1 (solute carrier family 4 member 1 (Diego blood group)): Rho (Log2e Treated vs. Untreated) 1.04
- IGDCC3 (immunoglobulin superfamily DCC subclass member 3): Rho (Log2e Treated vs. Untreated) 0.848
- DUSP9 (dual specificity phosphatase 9): Rho (Log2e Treated vs. Untreated) 0.792
- IER5L (immediate early response 5 like): Rho (Log2e Treated vs. Untreated) 0.738
- FOXL2NB (FOXL2 neighbor): Rho (Log2e Treated vs. Untreated) 0.729
- PRTG (protogenin): Rho (Log2e Treated vs. Untreated) 0.695
- IKZF3 (IKAROS family zinc finger 3): Rho (Log2e Treated vs. Untreated) 0.639
- ARID1A (AT-rich interaction domain 1A): Rho (Log2e Treated vs. Untreated) 0.604
- PRDM1 (PR/SET domain 1): Rho (Log2e Treated vs. Untreated) 0.599
- FOXA3 (forkhead box A3): Rho (Log2e Treated vs. Untreated) 0.574
- ZBTB10 (zinc finger and BTB domain containing 10): Rho (Log2e Treated vs. Untreated) 0.533
- HNF4A (hepatocyte nuclear factor 4 alpha): Rho (Log2e Treated vs. Untreated) 0.512
- CBL (Cbl proto-oncogene): Rho (Log2e Treated vs. Untreated) 0.512
- PTPN1 (protein tyrosine phosphatase non-receptor type 1): Rho (Log2e Treated vs. Untreated) 0.477
- HOXC13 (homeobox C13): Rho (Log2e Treated vs. Untreated) 0.476
- SAMD1 (sterile alpha motif domain containing 1): Rho (Log2e Treated vs. Untreated) 0.467
- LYL1 (LYL1 basic helix-loop-helix family member): Rho (Log2e Treated vs. Untreated) 0.459
- FOXF1 (forkhead box F1): Rho (Log2e Treated vs. Untreated) 0.443
- CNN1 (calponin 1): Rho (Log2e Treated vs. Untreated) 0.437
- CLDN6 (claudin 6): Rho (Log2e Treated vs. Untreated) 0.43
- POU3F2 (POU class 3 homeobox 2): Rho (Log2e Treated vs. Untreated) 0.43
- RBPMS2 (RNA binding protein, mRNA processing factor 2): Rho (Log2e Treated vs. Untreated) 0.425
- UBASH3A (ubiquitin associated and SH3 domain containing A): Rho (Log2e Treated vs. Untreated) 0.422
- FOXO4 (forkhead box O4): Rho (Log2e Treated vs. Untreated) 0.42
- MIDN (midnolin): Rho (Log2e Treated vs. Untreated) 0.41
- TSC22D1 (TSC22 domain family member 1): Rho (Log2e Treated vs. Untreated) 0.403
- HOXA13 (homeobox A13): Rho (Log2e Treated vs. Untreated) 0.401
- RASA2 (RAS p21 protein activator 2): Rho (Log2e Treated vs. Untreated) 0.396
- UBASH3B (ubiquitin associated and SH3 domain containing B): Rho (Log2e Treated vs. Untreated) 0.389
- IGF2BP1 (insulin like growth factor 2 mRNA binding protein 1): Rho (Log2e Treated vs. Untreated) 0.384
- RHOXF2B (Rhox homeobox family member 2B): Rho (Log2e Treated vs. Untreated) 0.377
- RHOXF2 (Rhox homeobox family member 2): Rho (Log2e Treated vs. Untreated) 0.377
- SGK1 (serum/glucocorticoid regulated kinase 1): Rho (Log2e Treated vs. Untreated) 0.371
- MEIS1 (Meis homeobox 1): Rho (Log2e Treated vs. Untreated) 0.364
- CREBBP (CREB binding lysine acetyltransferase): Rho (Log2e Treated vs. Untreated) 0.359
- FOXA1 (forkhead box A1): Rho (Log2e Treated vs. Untreated) 0.358
- CDKN2C (cyclin dependent kinase inhibitor 2C): Rho (Log2e Treated vs. Untreated) 0.358
- FEV (FEV transcription factor, ETS family member): Rho (Log2e Treated vs. Untreated) 0.356
- ZBTB25 (zinc finger and BTB domain containing 25): Rho (Log2e Treated vs. Untreated) 0.353
- FOXL2 (forkhead box L2): Rho (Log2e Treated vs. Untreated) 0.337
- CBFA2T3 (CBFA2/RUNX1 partner transcriptional co-repressor 3): Rho (Log2e Treated vs. Untreated) 0.334
- TGFBR2 (transforming growth factor beta receptor 2): Rho (Log2e Treated vs. Untreated) 0.316
- ARRDC3 (arrestin domain containing 3): Rho (Log2e Treated vs. Untreated) 0.31
- PTPN9 (protein tyrosine phosphatase non-receptor type 9): Rho (Log2e Treated vs. Untreated) 0.307
- CEP97 (centrosomal protein 97): Rho (Log2e Treated vs. Untreated) 0.305
- CBARP (CACN subunit beta associated regulatory protein): Rho (Log2e Treated vs. Untreated) 0.303
- JUN (Jun proto-oncogene, AP-1 transcription factor subunit): Rho (Log2e Treated vs. Untreated) 0.294
- HOXB9 (homeobox B9): Rho (Log2e Treated vs. Untreated) 0.289
- TFAP2A (transcription factor AP-2 alpha): Rho (Log2e Treated vs. Untreated) 0.272
- CCNB1 (cyclin B1): Rho (Log2e Treated vs. Untreated) 0.271
- SIRT1 (sirtuin 1): Rho (Log2e Treated vs. Untreated) 0.268
- SESN3 (sestrin 3): Rho (Log2e Treated vs. Untreated) 0.267
- MAP3K21 (mitogen-activated protein kinase kinase kinase 21): Rho (Log2e Treated vs. Untreated) 0.265
- SESN2 (sestrin 2): Rho (Log2e Treated vs. Untreated) 0.26
- CPEB4 (cytoplasmic polyadenylation element binding protein 4): Rho (Log2e Treated vs. Untreated) 0.245
- BPGM (bisphosphoglycerate mutase): Rho (Log2e Treated vs. Untreated) 0.238
- MAST2 (microtubule associated serine/threonine kinase 2): Rho (Log2e Treated vs. Untreated) 0.233
- ANKRD11 (ankyrin repeat domain 11): Rho (Log2e Treated vs. Untreated) 0.226
- UBE2D1 (ubiquitin conjugating enzyme E2 D1): Rho (Log2e Treated vs. Untreated) 0.22
- TOB1 (transducer of ERBB2, 1): Rho (Log2e Treated vs. Untreated) 0.219
- SESN1 (sestrin 1): Rho (Log2e Treated vs. Untreated) 0.218
- CEP57L1 (centrosomal protein 57 like 1): Rho (Log2e Treated vs. Untreated) 0.218
- CNNM4 (cyclin and CBS domain divalent metal cation transport mediator 4): Rho (Log2e Treated vs. Untreated) 0.214
- TACC3 (transforming acidic coiled-coil containing protein 3): Rho (Log2e Treated vs. Untreated) 0.21
- ARID1B (AT-rich interaction domain 1B): Rho (Log2e Treated vs. Untreated) 0.205
- CBFA2T2 (CBFA2/RUNX1 partner transcriptional co-repressor 2): Rho (Log2e Treated vs. Untreated) 0.198
- ACVR2B (activin A receptor type 2B): Rho (Log2e Treated vs. Untreated) 0.197
- CEP57 (centrosomal protein 57): Rho (Log2e Treated vs. Untreated) 0.191
- E2F1 (E2F transcription factor 1): Rho (Log2e Treated vs. Untreated) 0.182
- CENPI (centromere protein I): Rho (Log2e Treated vs. Untreated) 0.176
- NAP1L1 (nucleosome assembly protein 1 like 1): Rho (Log2e Treated vs. Untreated) 0.173
- ARHGEF2 (Rho/Rac guanine nucleotide exchange factor 2): Rho (Log2e Treated vs. Untreated) 0.169
- AHR (aryl hydrocarbon receptor): Rho (Log2e Treated vs. Untreated) 0.168
- CPEB1 (cytoplasmic polyadenylation element binding protein 1): Rho (Log2e Treated vs. Untreated) 0.167
- TSC22D3 (TSC22 domain family member 3): Rho (Log2e Treated vs. Untreated) 0.167
- TOB2 (transducer of ERBB2, 2): Rho (Log2e Treated vs. Untreated) 0.166
- CDKN2AIP (CDKN2A interacting protein): Rho (Log2e Treated vs. Untreated) 0.166
- ACVR2A (activin A receptor type 2A): Rho (Log2e Treated vs. Untreated) 0.161
- UBA52 (ubiquitin A-52 residue ribosomal protein fusion product 1): Rho (Log2e Treated vs. Untreated) -0.153
- PHACTR1 (phosphatase and actin regulator 1): Rho (Log2e Treated vs. Untreated) -0.153
- TBX3 (T-box transcription factor 3): Rho (Log2e Treated vs. Untreated) -0.157
- OGA (O-GlcNAcase): Rho (Log2e Treated vs. Untreated) -0.158
- AKT3 (AKT serine/threonine kinase 3): Rho (Log2e Treated vs. Untreated) -0.158
- RREB1 (ras responsive element binding protein 1): Rho (Log2e Treated vs. Untreated) -0.163
- CCND2 (cyclin D2): Rho (Log2e Treated vs. Untreated) -0.164
- TBX2 (T-box transcription factor 2): Rho (Log2e Treated vs. Untreated) -0.168
- IRF3 (interferon regulatory factor 3): Rho (Log2e Treated vs. Untreated) -0.17
- RAB36 (RAB36, member RAS oncogene family): Rho (Log2e Treated vs. Untreated) -0.171
- WDCP (WD repeat and coiled coil containing): Rho (Log2e Treated vs. Untreated) -0.177
- RC3H2 (ring finger and CCCH-type domains 2): Rho (Log2e Treated vs. Untreated) -0.179
- PPP2R5A (protein phosphatase 2 regulatory subunit B'alpha): Rho (Log2e Treated vs. Untreated) -0.181
- STMN1 (stathmin 1): Rho (Log2e Treated vs. Untreated) -0.188
- MED14 (mediator complex subunit 14): Rho (Log2e Treated vs. Untreated) -0.193
- KLHL9 (kelch like family member 9): Rho (Log2e Treated vs. Untreated) -0.196
- PRDM6 (PR/SET domain 6): Rho (Log2e Treated vs. Untreated) -0.199
- KIF4A (kinesin family member 4A): Rho (Log2e Treated vs. Untreated) -0.201
- TUBB4B (tubulin beta 4B class IVb): Rho (Log2e Treated vs. Untreated) -0.202
- DIAPH1 (diaphanous related formin 1): Rho (Log2e Treated vs. Untreated) -0.203
- SERTAD3 (SERTA domain containing 3): Rho (Log2e Treated vs. Untreated) -0.205
- HMGN2 (high mobility group nucleosomal binding domain 2): Rho (Log2e Treated vs. Untreated) -0.206
- PDS5A (PDS5 cohesin associated factor A): Rho (Log2e Treated vs. Untreated) -0.21
- L3MBTL3 (L3MBTL histone methyl-lysine binding protein 3): Rho (Log2e Treated vs. Untreated) -0.21
- AKT1 (AKT serine/threonine kinase 1): Rho (Log2e Treated vs. Untreated) -0.214
- MAML1 (mastermind like transcriptional coactivator 1): Rho (Log2e Treated vs. Untreated) -0.214
- CDAN1 (codanin 1): Rho (Log2e Treated vs. Untreated) -0.218
- HDAC6 (histone deacetylase 6): Rho (Log2e Treated vs. Untreated) -0.23
- TUBB2B (tubulin beta 2B class IIb): Rho (Log2e Treated vs. Untreated) -0.233
- CPQ (carboxypeptidase Q): Rho (Log2e Treated vs. Untreated) -0.238
- CKAP2 (cytoskeleton associated protein 2): Rho (Log2e Treated vs. Untreated) -0.24
- CCNF (cyclin F): Rho (Log2e Treated vs. Untreated) -0.24
- KLF4 (KLF transcription factor 4): Rho (Log2e Treated vs. Untreated) -0.241
- MAML2 (mastermind like transcriptional coactivator 2): Rho (Log2e Treated vs. Untreated) -0.242
- EIF4G2 (eukaryotic translation initiation factor 4 gamma 2): Rho (Log2e Treated vs. Untreated) -0.246
- CHKA (choline kinase alpha): Rho (Log2e Treated vs. Untreated) -0.254
- CSRNP1 (cysteine and serine rich nuclear protein 1): Rho (Log2e Treated vs. Untreated) -0.256
- GATA6 (GATA binding protein 6): Rho (Log2e Treated vs. Untreated) -0.265
- CCNJ (cyclin J): Rho (Log2e Treated vs. Untreated) -0.267
- GADD45A (growth arrest and DNA damage inducible alpha): Rho (Log2e Treated vs. Untreated) -0.268
- NCOA3 (nuclear receptor coactivator 3): Rho (Log2e Treated vs. Untreated) -0.268
- MAP2K6 (mitogen-activated protein kinase kinase 6): Rho (Log2e Treated vs. Untreated) -0.27
- SERTAD2 (SERTA domain containing 2): Rho (Log2e Treated vs. Untreated) -0.279
- SLC38A5 (solute carrier family 38 member 5): Rho (Log2e Treated vs. Untreated) -0.282
- SLC2A3 (solute carrier family 2 member 3): Rho (Log2e Treated vs. Untreated) -0.286
- SAMD4B (sterile alpha motif domain containing 4B): Rho (Log2e Treated vs. Untreated) -0.286
- ZC3HAV1 (zinc finger CCCH-type containing, antiviral 1): Rho (Log2e Treated vs. Untreated) -0.295
- KLF5 (KLF transcription factor 5): Rho (Log2e Treated vs. Untreated) -0.301
- NSD3 (nuclear receptor binding SET domain protein 3): Rho (Log2e Treated vs. Untreated) -0.311
- HNRNPU (heterogeneous nuclear ribonucleoprotein U): Rho (Log2e Treated vs. Untreated) -0.32
- SERTAD1 (SERTA domain containing 1): Rho (Log2e Treated vs. Untreated) -0.336
- CCND3 (cyclin D3): Rho (Log2e Treated vs. Untreated) -0.344
- MYC (MYC proto-oncogene, bHLH transcription factor): Rho (Log2e Treated vs. Untreated) -0.365
- BIK (BCL2 interacting killer): Rho (Log2e Treated vs. Untreated) -0.367
- EP300 (EP300 lysine acetyltransferase): Rho (Log2e Treated vs. Untreated) -0.373
- TUBB2A (tubulin beta 2A class IIa): Rho (Log2e Treated vs. Untreated) -0.382
- KIF11 (kinesin family member 11): Rho (Log2e Treated vs. Untreated) -0.388
- GATA1 (GATA binding protein 1): Rho (Log2e Treated vs. Untreated) -0.407
- MAML3 (mastermind like transcriptional coactivator 3): Rho (Log2e Treated vs. Untreated) -0.413
- SOS1 (SOS Ras/Rac guanine nucleotide exchange factor 1): Rho (Log2e Treated vs. Untreated) -0.448
- BAK1 (BCL2 antagonist/killer 1): Rho (Log2e Treated vs. Untreated) -0.454
- BCR (BCR activator of RhoGEF and GTPase): Rho (Log2e Treated vs. Untreated) -0.48
- MAP2K3 (mitogen-activated protein kinase kinase 3): Rho (Log2e Treated vs. Untreated) -0.571
- KIF18B (kinesin family member 18B): Rho (Log2e Treated vs. Untreated) -0.608
- KLF1 (KLF transcription factor 1): Rho (Log2e Treated vs. Untreated) -0.768
- KIF2C (kinesin family member 2C): Rho (Log2e Treated vs. Untreated) -0.825
